Signature: METHYLSTAT
Species: Homo sapiens
Database: PTMsigDB
Category: sites that change under a drug in P100 assays

Proteins with sites that go up (49):
- AHNAK (AHNAK nucleoprotein): S5830 up
- ARHGEF17 (Rho guanine nucleotide exchange factor 17): S546 up
- ASAP3 (ArfGAP with SH3 domain, ankyrin repeat and PH domain 3): S286 up
- ASF1B (anti-silencing function 1B histone chaperone): S198 up
- BAG3 (BAG cochaperone 3): S173 up
- BAIAP2L1 (BAR/IMD domain containing adaptor protein 2 like 1): S331 up
- BCLAF1 (BCL2 associated transcription factor 1): S268 up
- BCLAF3 (BCLAF1 and THRAP3 family member 3): S15 up
- BYSL (bystin like): S98 up
- CARHSP1 (calcium regulated heat stable protein 1): S30 up
- CEP170 (centrosomal protein 170): S359 up
- CTR9 (CTR9 component of Paf1/RNA polymerase II complex): S970 up
- DCAF1 (DDB1 and CUL4 associated factor 1): S255 up
- DKC1 (dyskerin pseudouridine synthase 1): S494 up
- EEF1G (eukaryotic translation elongation factor 1 gamma): S33 up
- FRMD4A (FERM domain containing 4A): S681 up
- GAPVD1 (GTPase activating protein and VPS9 domains 1): S466 up
- GLI2 (GLI family zinc finger 2): S970 up
- IRF2BP2 (interferon regulatory factor 2 binding protein 2): S240 up
- LARP1 (La ribonucleoprotein 1, translational regulator): S548 up
- LDB1 (LIM domain binding 1): S302 up
- LENG1 (leukocyte receptor cluster member 1): S59 up
- LMNB1 (lamin B1): S23 up; S391 up
- LRRFIP2 (LRR binding FLII interacting protein 2): S320 up
- LRWD1 (leucine rich repeats and WD repeat domain containing 1): S243 up
- MED1 (mediator complex subunit 1): T1051 up
- MPRIP (myosin phosphatase Rho interacting protein): T542 up
- NCOA3 (nuclear receptor coactivator 3): S857 up
- NOL7 (nucleolar protein 7): S133 up
- NOLC1 (nucleolar and coiled-body phosphoprotein 1): S538 up
- NPM1 (nucleophosmin 1): T199 up
- PKP3 (plakophilin 3): S95 up
- PLEKHA5 (pleckstrin homology domain containing A5): S855 up
- RAE1 (ribonucleic acid export 1): S209 up
- RANBP2 (RAN binding protein 2): S1443 up
- RRM2 (ribonucleotide reductase regulatory subunit M2): S20 up
- SIPA1L1 (signal induced proliferation associated 1 like 1): S1127 up
- SLC9A1 (solute carrier family 9 member A1): S693 up
- SPICE1 (spindle and centriole associated protein 1): S764 up
- TTYH3 (tweety family member 3): S496 up
- UIMC1 (ubiquitin interaction motif containing 1): S653 up
- USP36 (ubiquitin specific peptidase 36): S952 up
- WASHC2A (WASH complex subunit 2A): S802 up
- WNK4 (WNK lysine deficient protein kinase 4): S680 up
- XRCC1 (X-ray repair cross complementing 1): S241 up
- YTHDC1 (YTH N6-methyladenosine RNA binding protein C1): S424 up
- ZC3H18 (zinc finger CCCH-type containing 18): S868 up
- ZNF609 (zinc finger protein 609): S1313 up
- ZNHIT6 (zinc finger HIT-type containing 6): S25 up

Proteins with sites that go down (37):
- RPS6 (ribosomal protein S6): S236 down
- SPAG1 (sperm associated antigen 1): S423 down
- PHC3 (polyhomeotic homolog 3): S842 down
- HSP90AB1 (heat shock protein 90 alpha family class B member 1): S255 down
- RBM27 (RNA binding motif protein 27): S120 down
- INPP5F (inositol polyphosphate-5-phosphatase F): S907 down
- UBTF (upstream binding transcription factor): S389 down
- AKAP1 (A-kinase anchoring protein 1): S151 down
- SYTL2 (synaptotagmin like 2): S241 down
- MARCKSL1 (MARCKS like 1): S36 down; S104 down
- CLASP2 (cytoplasmic linker associated protein 2): S489 down
- DDX46 (DEAD-box helicase 46): S804 down
- EIF4EBP1 (eukaryotic translation initiation factor 4E binding protein 1): S65 down
- ATAD2 (ATPase family AAA domain containing 2): S342 down
- TMPO (thymopoietin): S351 down
- PPFIBP1 (PPFIB scaffold protein 1): S601 down
- DYNC1I2 (dynein cytoplasmic 1 intermediate chain 2): S81 down
- PHLDB1 (pleckstrin homology like domain family B member 1): S461 down
- C11orf58 (chromosome 11 open reading frame 58): S17 down
- RFC1 (replication factor C subunit 1): T506 down
- PPP1R35 (protein phosphatase 1 regulatory subunit 35): S52 down
- EEF2 (eukaryotic translation elongation factor 2): Y434 down
- MYO9B (myosin IXB): S1290 down
- CDK1 (cyclin dependent kinase 1): Y15 down
- EDC3 (enhancer of mRNA decapping 3): S161 down
- ADAR (adenosine deaminase RNA specific): S825 down
- NUMA1 (nuclear mitotic apparatus protein 1): S1225 down
- RGPD3 (RANBP2 like and GRIP domain containing 3): S797 down
- FOSL2 (FOS like 2, AP-1 transcription factor subunit): S200 down
- DDX55 (DEAD-box helicase 55): S544 down
- MLF2 (myeloid leukemia factor 2): S238 down
- LMNA (lamin A/C): S282 down
- RAPGEF6 (Rap guanine nucleotide exchange factor 6): S1494 down
- PLEC (plectin): S4382 down
- PTPN14 (protein tyrosine phosphatase non-receptor type 14): S465 down
- CNOT12 (CCR4-NOT transcription complex subunit 12): S672 down
- EIF3B (eukaryotic translation initiation factor 3 subunit B): S119 down

Proteins with sites that go both ways (3):
- HUWE1 (HECT, UBA and WWE domain containing E3 ubiquitin protein ligase 1): S1084 down; S3373 up
- INO80C (INO80 complex subunit C): S28 up; S26 down
- SRRM2 (serine/arginine repetitive matrix 2): S2702 up; T983 up; S1857 down
